WFDC2
Homo sapiens, Harmonizome dataset CM4AI KOLF21J CRISPRi Gene Perturbation Atlas

WAP four-disulfide core domain 2. This gene encodes a protein that is a member of the WFDC domain family. The WFDC domain, or WAP Signature motif, contains eight cysteines forming four disulfide bonds at the core of the protein, and functions as a protease inhibitor in many family members. This gene is expressed in pulmonary epithelial cells, and was also found to be expressed in some ovarian cancers. The encoded protein is a small secretory protein, which may be involved in sperm maturation. [provided by RefSeq, Jul 2008] (NCBI Entrez Gene Database, 10406)

Set type: gene perturbation
Association: gene-gene perturbation associations by differential expression of gene A following perturbation of gene B
Measurement: gene expression by RNA-seq

Increased expression (254):
DMP1 HEATR9 BTK DDX41 PGAM4 WNT3A ZDHHC2 CLEC19A OR10A6 CABS1 KCNJ2 FETUB OLIG2 KNG1 CARD18 PRB4 OAS3 PCDHA2 OR5H2 ACTL8 LBHD1 FPR1 RAET1G SRL PLEKHG7
CD93 CLEC12A GABRA4 ASPA MFAP5 PHYHIPL YY2 TCP11 SPDYE11 CASP4 NPIPA2 IDUA SPINK14 NCCRP1 MMP23B CPLX1 KLLN CBY3 CRIP1 OR52E8 TRIM72 SLC9C2 C11orf87 SUSD2 CXCL1
CTNNAL1 HCST MGARP C9orf152 LRRC10B EHBP1L1 SP1 PCDHB10 LOC107986837 MATCAP2 CCDC198 EOLA1 DNAI7 CCDC9B H1-10 MISP3 STING1 HDGFL2 ELFN1 PROP1 GOLGA6L10 SPACA9 INKA1 DDX59-AS1 AGA-DT
DUSP13B LINC02798 ZNF593OS CD8B2 SMIM31 MYMK PEAK3 TMEM225B H1-8 AJM1 KRT80 SRGN SPRR2B C7orf57 TACR2 MS4A13 S100G NPFF OR2L5 PRRT4 KCNAB3 NR1I3 CATSPER3 IDO2 OR2J1
C7 TAS1R1 MTFP1 GRID2 TMEM40 REP15 GATA3 HSPA12B SDR16C5 MS4A5 CNTN6 PRG4 HNRNPLL COX8C TNFRSF17 SPX CEBPA GET4 UGT2B11 GABRR1 DRD2 PCDHGA2 APBB1IP LMOD2 TTC16
C20orf144 VRTN HSPA1L CPSF4L CRYBB3 NGFR ACADVL PCDHGB4 SHOX2 TCEA3 EXTL1 CAPSL CERKL RSPH10B2 S100A14 UTS2B ARL13B CITED1 SERPINB8 GBX1 LRRN4 CXorf58 SMPD3 TMEM255A ZNF831
NICN1 EIF4E1B GPR150 C19orf18 KLHL10 TF ZC3H12D SCNN1B B4GALNT1 NTN5 OR5B2 IDI2 CLEC4A HPCA LDLRAD2 RAD21L1 PRSS55 MNX1 PPP1R3C BTBD16 DNAJB6 CCDC87 TPPP BLOC1S3 SMG8
A1CF SHBG NR2F1 GPRC5A IL17B OXER1 R3HDML ZC2HC1B CDCP2 FCGR3B WFDC13 HIGD1C AGBL4 RNF223 MMP3 NWD2 CFAP54 MAEL KCNU1 TMEM86B ALOX15B NMUR2 NDUFB1 GAD1 SYTL4
ZNF804B POGK FKBP10 METRNL EEF1G EPHB2 TET3 HESX1 ITGA3 ERC2 TUBA1B UQCRQ TLL2 GNPTG EIF3B MTCP1 TMEM109 POU2F1 CDS1 CFAP70 CDC42BPA SNRPN URB1 DOCK11 HACD3
APPL1 FAM107B WFDC3 KIF21A CNOT9 NOP2 HSPG2 EIF2B2 MCRS1 KRT7 PTPN3 EIF1 KLK1 ZDHHC21 CCNB2 TECPR1 RPS11 BCR SACK1H CRAT CACUL1 MAPK8 ARAP2 YY1 FAM222B
EIF4E FBXO11 RLIG1 KCTD7

Decreased expression (105):
BUD23, OPHN1, ZNFX1, MFSD11, SATB1, WFDC2, NHLH2, MTRF1, MESD, LLGL2, KLHDC9, CPPED1, CCDC158, NUP188, ARHGAP30, C1QTNF2, GPHA2, CPM, KLK8, ITPRID1, RNF170, LRRC9, CCDC92, NLRP1, HIGD1B,
S100A2, MYL3, PDE6G, DNAH2, TECTA, FGF9, SLC22A16, GDNF, PSMC6, SUMO4, TNS2, C1QTNF7, DOK7, EDC3, RDM1, CYP2C8, FYB2, TMEM74B, EDN1, ZNF225, DCAF12L1, SLC24A5, PSORS1C2, FAM209B, CCDC149,
CCNQ, ATP13A1, RNF128, CD7, JUNB, AARSD1, USP18, TMEM126A, MROH1, BRD3OS, TRMT10C, RGPD8, GALNTL6, SERF1A, PITPNB, JAK3, ZNF528, IDH3G, INTS7, SYT3, RNF185, SGTB, ABHD10, PLEKHA8, CBLC,
ITPKC, ERMP1, ELOF1, RTCA, OFD1, GPR160, CCDC62, TRAF1, SPTBN1, TMEM158, FBXO36, MBTPS2, EFNA5, P2RY12, VBP1, DGKG, MARVELD1, LSM1, KLHL21, CRYZ, SH2D2A, FADS3, HAUS6, OSBPL1A, METTL18,
PHOSPHO2-KLHL23, HLA-DRA, FAM135A, CTC1, DCAF11
